# CRCGN015_MCF10A.TP53.M_24H:I20

Organism: Homo sapiens
Source: Harmonizome dataset Carcinogenome Chemical Perturbation Carcinogenicity Signatures
Set type: small molecule perturbation
Association: gene-small molecule perturbation associations by differential expression of gene following small molecule perturbation
Measurement: gene expression by L1000 assay

thiotepa 32.96 um perturbation at 24 h in MCF10A.TP53.M (Carcinogenome)

Increased expression (11):
- DNAJB2 (DnaJ heat shock protein family (Hsp40) member B2)
- IKBKE (inhibitor of nuclear factor kappa B kinase subunit epsilon)
- GNA15 (G protein subunit alpha 15)
- AGR2 (anterior gradient 2, protein disulphide isomerase family member)
- CNRIP1 (cannabinoid receptor interacting protein 1)
- SLC25A13 (solute carrier family 25 member 13)
- HSD17B11 (hydroxysteroid 17-beta dehydrogenase 11)
- TCFL5 (transcription factor like 5)
- ANKZF1 (ankyrin repeat and zinc finger peptidyl tRNA hydrolase 1)
- TSKU (tsukushi, small leucine rich proteoglycan)
- HACD3 (3-hydroxyacyl-CoA dehydratase 3)

Decreased expression (9):
CCNB1, CLPX, TMEM115, G3BP1, IFRD2, SGK1, SNX7, ACTR8, MAGI1
